Organism: Homo sapiens
Source: Enrichr library L1000 Kinase and GPCR Perturbations
Set type: genes differentially expressed after knockdown, knockout, mutation or overexpression of the named gene
Resource: https://clue.io/

Up-regulated or higher (300):
IFIT2, ZNF184, NMBR, ZBTB7C, AFAP1, PRLH, RBP4, ALOX12B, MYO7B, DNAJC12, LIN37, ZNF205-AS1, ETV1, CYP2D6, KLHL22, PPP5C, NACA2, NDUFAF5, BLK, ZNF80, TRIM15, ZNF787, HS6ST1, CGA, DHX29,
SHH, PPAN, CBLIF, HIVEP2, R3HCC1L, NBEA, TP53BP1, ACBD3, NYX, S1PR2, WNT8B, PCNX1, DCAF15, SOX2, SPINT3, STXBP1, NUBP2, CDKN2B, PRDM8, TLR4, LOC100294145, LOC100287483, POLL, FOS, RASAL2,
MMACHC, RLF, RTEL1, TMEM120B, ARHGDIA, NAB2, COPG2IT1, DRC11, HAO1, KLRC4, SMIM8, MAST2, ERI3, LRRC49, FH, ESR1, FNDC11, TUT7, NDP, PPM1D, PPARD, KPNA5, CEP250, CEP350, CDH10,
CORT, BRCA1, NCK2, PHACTR2, PPP2R5D, ADGRB3, PDE1B, RBM28, CSTF2T, LMF2, RECQL5, H2BC13, CPTP, ATP4B, CETN3, UGT2B15, WDR59, RASA2, ALDH1L1, IFRD2, DRP2, ENOX1, UPF2, PLA2R1, ZBTB6,
H2AC11, LOC257152, ZCWPW1, HYOU1, KDELR1, GMNN, RO60, AMBRA1, EFHD2, BCO1, ID2, SOX15, ARB2A, ATF6B, GPR135, ZNF292, QPCT, CDK5R1, MDH1, LOC145678, SPA17, HP, ADAM15, ARHGDIG, SP3P,
AVPR1A, UBXN1, SPEF1, NME7, C14ORF56, PACRG, GRIA1, LOC100287590, ZC3H14, IFNA1, WARS1, SIGLEC8, CHRNA4, KLF11, RASA1, CEP97, SLC4A5, RREB1, KNL1, ZFYVE9, TTLL1, GADD45GIP1, SLC6A2, FNDC4, ZFPL1,
SNAPC3, MYL6B, INTS9, ATP2B3, BCL7A, RAB35, CYP2C8, SPACA1, CACNA2D3, ZFTA, ZFR, USP27X, MCM4, RAB3GAP2, ADRA1D, ABCC6, MAP4K4, HSPA1L, CDK17, CENPS, IMP4, PTEN, KCNH4, PSD3, SLC17A2,
HMMR, PHKA1, SAA3P, TSPYL4, EGR1, WAPL, BRD7, H2AC13, HEMK1, KLHL11, SZT2, TSSK1B, CEP152, KIT, FARS2, TFR2, FOXJ1, SPINK2, INPP4A, SYNRG, ADARB2, SMARCB1, FKBP6, RBM17, SYNE2,
CDK13, PKNOX1, H2AC4, FAM13C, PIP4K2B, GPR88, BRSK2, EPHA3, QKI, DGUOK, SAP130, EPO, SACK1E, CYP19A1, ATP10D, PGAP4, CAPN10, MLL4, MATK, FAM224A, DMC1, PKIG, OARD1, TUBG2, DENND5B,
HTN1, ANKS1B, EEA1, PTCH1, NDUFS4, AGPAT4, KDSR, TUSC2, CES1P1, GNAI1, RPS28, TAF12, EPS8L1, TM4SF5, KEAP1, RAB28, UBAP2, CDK1, SLC4A7, HSP90B1, PSORS1C1, GRTP1, MLLT1, GTPBP1, F11,
DNAAF2, CYP2W1, NIPBL, ASB1, GYS2, SMARCA4, IRGQ, TRIP11, DNAI2, ACAD10, LRRC8B, CHMP5, KCNK13, ADAM2, NDUFA13, SSRP1, PREP, SNAPC4, PIAS2, IFNGR2, TNFRSF13B, RASA3, PCYT2, WNT2B, PDCD2,
NEK9, ARMCX3, WDR25, FARSA, ELSPBP1, PPP2R2B, CCDC70, AGAP2, TMEM115, EGFR, IL13RA2, ZC2HC1C, MAPK8IP1, BCOR, ZNF334, TSEN2, MOB3B, GAPDH, LINC00588, BAIAP2L2, EXTL1, NPPA, RORB, SLC22A6, FBXW10B

Down-regulated or lower (300):
PIN1P1, CFAP74, LRRFIP2, LINC00474, VDAC3, BTNL2, COCH, PRELP, MYOZ1, CNR2, NCR2, COQ8B, TTC21B, SEMA4G, PTPN22, GNPAT, GAD2, WAS, SLC25A14, PPP1R12B, GPD1, GRM4, VAV3, CARD14, CENPN,
IFNA14, TRIM10, ACTA2, TAPT1, SCNN1G, ASIC4, ALG12, RHO, BCAN, EBI3, KIR3DL3, AQP2, APOO, MXI1, XCR1, CHRNB3, DIAPH2-AS1, MGAT3, CHRM5, LOC254896, TSG101, SLC4A8, GPR52, CPEB1, ACAP2,
OTUD4, TOR1A, PBXIP1, MADCAM1, EYA3, NRBP1, MOS, MYO9A, EGF, PTOV1, GPR50, ADIPOR1, DSG1, SRR, AFF2, SLC9A7, ATF5, EDAR, OR2S2, ACTG2, TAAR3P, HTR6, KLHL12, CCR4, FSTL4,
RBM19, PPP1R3D, ANKRD34C, SH3TC2, CYP2C19, TEX13B, CBL, GABRR2, IQCB1, PRUNE2, FBXO22, LOC157627, MRPL48, IGHG1, PLD2, IL4, CD1C, UPK3A, NCLN, GNAS, EIF2D, IL3, DUSP13B, NPY4R, IFNA10,
SREK1, EPS8L2, KCNF1, GDF5, TRHR, MAP1A, TCL6, PLAC4, CCL25, TRIM58, SERPINB10, MTMR3, ANGPTL3, SGCD, CHMP2B, DCAF8, SAP30L-AS1, KCNC3, LOC79015, STX16, PRRG3, LOC100128640, LINC01565, ELMO1, SUPT20H,
SDC1, UFD1, ELAC1, RFPL3, AOC2, NUP153, AMELY, HECW1, PLEKHA5, PCP4, WNT6, CASR, BLVRA, AIMP2, KRT33A, ZNF197, TBKBP1, H3C6, KCNMB2, AMBN, FASLG, SPG7, GSN-AS1, KLF8, TPM1,
KRT36, FGFR4, FKSG49, EIF5, ATP2B4, LOC100131825, KRT37, SELP, SNX4, ZMPSTE24, TRPV5, TAS2R13, POPDC2, GPR31, AOC4P, THOC7, CDC6, CETN1, TROAP, PHLDB1, OTC, TMOD1, ST8SIA2, CCDC92, KRT76,
CST8, ZNF460, PHF24, RDH8, LUZP4, PLOD3, KIR2DL1, GNAI2, CHAT, CRYGA, LMAN1L, EMC3, ADAMTS6, ECE2, DPEP2, CACNG1, ZNF35, LTC4S, TSPY1, TTC1, INHBC, IFNA21, VENTXP1, GABRB2, SEPTIN8,
G6PC2, TAB1, MAGEC3, ZSCAN32, CEACAM4, KLHL18, TEDAR, CPSF1, ODF1, PFDN1, OPRK1, LOC79999, OR1D2, USP5, CEMIP2, PAIP1, RHCE, CIAO1, SLC25A46, FOXA2, PRR34, LENEP, ZKSCAN3, ZNF549, GSTT4,
MYL9, CYP24A1, TEX41, SIRPB1, KCNE1, ALOXE3, DESI2, REG1CP, UNC45A, HR44, KCNA1, GML, PRKAB2, EBF2, EDA, JAK3, SLC5A4, ACOT11, FHL2, PLEKHG6, CHRM4, HTR3B, IL1RAPL2, CTAGE11P, DRD3,
SDHAF3, MTNR1B, ONECUT1, TIAM1, EHMT1, FGF23, RRH, HTR1E, DLL3, RPS17, MTMR8, COMMD9, SLC8A1, HFE, ADM, ALOX15B, ZWINT, HMHB1, SMYD5, FST, KIR2DS5, FCN2, KLF1, ZC2HC1A, IFNA2,
ARHGAP1, GRIK4, NPPB, TMSB15B, CLDN16, FLJ11710, CRY2, LBR, ADAM30, USH2A, TGFBI, LHX3, TMCC2, ZNF507, DDX47, POU6F1, CD86, ATXN8OS, SLCO1B1, HSPB7, CRHR2, DUS2, ANGPT4, MT4, SLC16A5

Gene list: HRH1 knockdown 96h HA1E
